Organism: Homo sapiens
Source: Enrichr library RNAseq Automatic GEO Signatures Human
Set type: genes differentially expressed between conditions of a GEO RNA-seq study

Up-regulated or higher (250):
NPR2, CD59, EFEMP2, MEIS3, CSPG4, COL1A2, CCN1, TIMP3, FHOD3, ELFN1, AEBP1, CBARP, HOXA11, PMP22, NTF3, CD276, LOX, OLFML3, IGFBP5, TNC, KRT18, DKK1, COL1A1, RAI14, SOD3,
SPRY4, COX7A1, CCL2, TMEM54, CRABP2, CAVIN3, ADRA1D, FOXD1, TWIST2, TEAD1, C1QTNF5, NGF, CEP170B, FNDC4, SERPINB7, SYNDIG1, CDR2L, MMP3, PDGFRB, COL5A3, CRYAB, SDC2, EPHA2, RBPMS, MFAP2,
SIX2, COL4A1, STMN2, CXCL12, SELENOM, CAVIN1, CAMK2N1, DKK3, S100A13, FBLN1, MARCHF4, MAP1B, KCNIP3, CRYBB2, CCND1, SULF1, LUM, COL6A1, DDR2, SERINC2, MXRA5, CYGB, CEMIP, ETNK2, FSCN1,
CERCAM, PDGFRL, RTL8B, MMP1, MOXD1, RARRES2, LAYN, TUBB3, FKBP10, CD248, IGFBP4, CLDN23, MRC2, HOXC10, FGF2, ASS1, SCARA3, KRT17, FSTL1, DSP, EBF4, PRRX1, GAL, CDC42EP5, VEGFC,
ANGPTL2, CPZ, PCDHGC3, TCEAL9, GLIS2, HSPB8, PRRX2, AMOTL2, NNMT, COL6A2, DPYSL3, IGFBP6, RGMB, SLC6A9, TBX5, BGN, NBL1, CTXN1, IRX2-DT, CHPF, SHC2, LHFPL6, C1R, DENND2B, DUSP14,
WNT5B, ARHGAP23, FLNC, ALPK2, GNG12, SPOCK1, KHDRBS3, EFS, COL16A1, TFAP2A, TSKU, NT5E, CLIP3, UNC5B, NES, TFPI2, TBX15, PHLDA3, LMO7, TPBG, IRX2, F10, PCOLCE, S100A16, FOXF1,
ETV4, BACE2, TPM2, STC2, IGF2, TEAD4, PXDN, KIRREL1, PPIC, APCDD1L, TNFRSF11B, PRSS23, L1CAM, COPZ2, FZD7, FMOD, SLC16A2, SSC5D, NCS1, ANTXR1, COL3A1, IGFBP3, PLCB4, FN1, LDOC1,
LOXL4, CTHRC1, RPL41P5, MMP2, EMILIN1, SDC1, ADIRF, PYCR1, RPS26P4, RHBDF1, SERPINH1, FBLN2, TBX3, FGF1, COL5A1, EGFR, TRNP1, CNRIP1, TM4SF1, RHOD, AC091304.1, UCHL1, MRGPRF, SRPX2, RBFOX2,
PTN, GALNT5, YAP1, CSDC2, CALU, SRPX, PSG4, HTRA1, GPR176, DPYSL4, SFRP1, KRT19, CDH11, SHOX2, MYO1C, INA, COL5A2, LOXL2, MAGED4B, ID3, CREB3L1, RND3, OXTR, TUSC1, CAV1,
LAMC1, COL12A1, EPAS1, PHLDA2, SST, NR2F2, KISS1, PLAC9, MXRA8, PFN2, SGCD, ECM1, MFGE8, HSPB7, BCAR1, CTD-2031P19.4, SIX1, SYDE1, THY1, COL4A2, NFATC4, CORO2B, EVA1A, SNX7, ISLR

Down-regulated or lower (250):
HLA-DRB1, IL2RG, CST7, LYZ, CD52, LST1, HK3, UNC13D, C1QA, WAS, CD86, IL10RA, BATF, NCF1C, ZAP70, SIRPB1, TYMP, SPI1, MAP4K1, DOK2, ALOX5, S100A9, SCO2, CD79B, MNDA,
LAT2, SIGLEC7, BIN2, CFP, LY86, FGFBP2, TBC1D10C, SLA2, TRPM2, NAPSB, GIMAP4, CD247, CYTIP, TNFAIP2, GZMB, NBEAL2, RAB37, PSMB10, CD68, SRGN, S100A8, PTK2B, FERMT3, LSP1, VAV1,
ADGRE1, MFNG, AOAH, SIGLEC1, RASAL3, GNLY, ITGB2, IL2RB, RUFY4, C1QB, DYSF, FMNL1, ABI3, SIGLEC9, FPR1, ITGAL, IGHM, LILRA3, EFHD2, CD33, BTK, IRF8, VAMP8, LTB, LCP2,
NFAM1, SPOCK2, KCNQ1, RP11-345J4.6, LILRB2, GLT1D1, CD300LF, IRAG2, PRAM1, CARD16, ZBP1, TMEM176A, GIMAP5, PIK3R6, CD2, PARVG, APOBR, SASH3, LAPTM5, SUSD3, HLA-DMA, INPP5D, LILRA1, PECAM1, RGS1,
KLRK1, PADI4, TSTD1, SNX20, MPEG1, TYROBP, PTPN7, CD14, MARCO, CD4, ITGAM, PLCB2, SELL, FCN1, FGD3, SLC7A7, ARHGAP15, PIM1, DENND1C, FGR, MYO1F, CXCR4, SERPINA1, LILRB1, CDH23,
P2RY8, CCL4, PSTPIP1, SIGLEC5, GZMH, CD300A, CD37, PLBD1, GNGT2, FAM238A, PIK3R5, FBP1, LIMD2, C2, ARRB2, LAIR1, NCKAP1L, CD244, C19orf38, CSF3R, HLA-DQB1, NLRP3, MATK, IGLC1, PRKCB,
JAML, GPBAR1, IGHA1, IL27, TBXAS1, LCP1, CTSS, TSC22D3, CD300E, AIF1, GZMM, PILRA, HCST, TNFSF13, C1orf162, NKG7, TSPAN32, CD300C, HLA-DPB1, TLR1, TMEM176B, EVL, CD48, PTGER2, PTPN6,
CYTH4, CLEC12A, HLA-DMB, GIMAP7, CFD, IGHA2, S1PR4, GNA15, GMFG, NCF1, CD8A, PLD4, DPEP2, CD3D, LRRC25, PLEK, RP11-34P13.15, NFE2, LILRA6, SELPLG, FUT7, HBG2, TREM1, CSF1R, TRBC1,
WDFY4, GZMA, SYK, CARD11, ARHGAP30, CCDC69, MYO1G, LILRB4, HCK, FCGR3A, HLA-DOA, ARHGAP25, CXCR3, GRAP2, PVRIG, MS4A6A, RASGRP4, TMC8, FCGR1A, PPP1R16B, CD1D, TNF, FOLR2, IKZF1, ITGB7,
ADA2, CPVL, ARHGAP4, TIPE2, CTSW, CORO1A, IGLC2, CD74, MCEMP1, CLEC10A, S100A12, CEACAM4, LILRA2, IFI30, NCF4, SLC11A1, C11orf21, PRF1, LCK, ASGR2, GZMK, CXorf65, CD93, SLA, HCLS1

Gene list: Compartment Transplant Cytomegalovirus Reactivation GSE161752 2
Study: GSE161752
